Compound: cinchocaine
Species: Homo sapiens
Database: DSigDB
Evidence: expression signature from Connectivity Map microarrays

Up in MCF7 cells (1):
CFDP1

Down in PC3 cells (18):
- OSBPL11 (oxysterol binding protein like 11)
- IGH (immunoglobulin heavy locus)
- RGL1 (ral guanine nucleotide dissociation stimulator like 1)
- VCAN (versican)
- RAB14 (RAB14, member RAS oncogene family)
- XRCC4 (X-ray repair cross complementing 4)
- TMPO (thymopoietin)
- PRP4K (pre-mRNA processing factor kinase PRP4K)
- NDUFAF7 (NADH:ubiquinone oxidoreductase complex assembly factor 7)
- HDAC4 (histone deacetylase 4)
- MINDY2 (MINDY lysine 48 deubiquitinase 2)
- NFAT5 (nuclear factor of activated T cells 5)
- TPR (translocated promoter region, nuclear basket protein)
- SUMO1 (small ubiquitin like modifier 1)
- ARFIP1 (ARF interacting protein 1)
- QRSL1 (glutaminyl-tRNA amidotransferase subunit QRSL1)
- PRKAA1 (protein kinase AMP-activated catalytic subunit alpha 1)
- UTP14A (UTP14A small subunit processome component)

Up in PC3 cells (22):
- YBX3 (Y-box binding protein 3)
- NSUN6 (NOP2/Sun RNA methyltransferase 6)
- CNOT4 (CCR4-NOT transcription complex subunit 4)
- GZMM (granzyme M)
- RPS10 (ribosomal protein S10)
- GNLY (granulysin)
- HSPB2 (heat shock protein family B (small) member 2)
- CYP2A13 (cytochrome P450 family 2 subfamily A member 13)
- EEF1D (eukaryotic translation elongation factor 1 delta)
- RPL37A (ribosomal protein L37a)
- ACTL8 (actin like 8)
- PRLR (prolactin receptor)
- CLTA (clathrin light chain A)
- RNASE1 (ribonuclease A family member 1, pancreatic)
- DDX3Y (DEAD-box helicase 3 Y-linked)
- RPL14 (ribosomal protein L14)
- PHF2 (PHD finger protein 2)
- RPLP2 (ribosomal protein lateral stalk subunit P2)
- NEUROG1 (neurogenin 1)
- RPL38 (ribosomal protein L38)
- ZNF646 (zinc finger protein 646)
- MC3R (melanocortin 3 receptor)
